Gene list: SA-424170
Species: Homo sapiens
Database: Enrichr library LINCS L1000 Chem Pert Consensus Sigs
Set type: genes differentially expressed after treatment with a drug or compound
Resource: https://maayanlab.cloud/sigcom-lincs/#/Download

Up-regulated or higher (247):
MPZL2, FABP1, TBC1D30, CD79A, DPYSL3, TXN, SPOCK1, ZNF281, INHBA, GRIA2, PON3, TFCP2L1, SERPINB5, OLFM4, TFF1, CDK6, MEP1A, CCNA2, USP1, SLC39A8, JADE2, GNA14, COLEC12, MGP, SFPQ,
ELANE, FCRL2, TLK2, TRIM14, PTTG1, CLIC5, HEPH, COL17A1, SPINK4, TAGLN, LRRC31, PRG2, ID3, TYMS, DBN1, FABP6, SLC12A2, L1CAM, RAB32, IGFBP5, STIMATE, CORO2A, AQP3, ADCY9, HLA-DOB,
CYFIP2, CLC, GNPTAB, MYH11, ZG16, SLCO3A1, MAB21L2, GPRC5A, P2RX5, CPS1, CD55, CEACAM8, CEACAM5, QDPR, CAST, GUCA2A, FOXM1, SYT1, SLC37A4, ADGRF5, DCLK1, EFNA1, CD99, LSM5, DPYSL2,
RBFOX1, AGTR1, UBQLN2, SLC31A2, CXADR, PRSS8, HSD11B2, ACKR3, BID, NFATC3, PRKACB, SPARC, CXCL12, AREG, HBB, ATP8A1, AIMP2, RNASE3, ITGAE, GPA33, CANT1, CDS1, HIRA, ADI1, GALNT7,
PCNA, MAOA, PRB4, SFRP4, ADIRF, CELSR1, TMEM158, ITPRID2, HMGB2, EPB41L4B, ESRP1, IKBKE, CEACAM6, PPP3CA, S100A8, SWAP70, SHC1, COL10A1, ELF5, DRAM1, HBD, FRZB, NPY1R, TSPAN1, DEFA4,
PMP22, RAB25, DNAJC12, ATP1B3, CCN2, ABHD4, PRODH, PCLAF, PRB3, RNF43, RRAS2, FNBP1, EPCAM, HOXC6, NEDD9, GREM1, CDC25B, CXCL14, USP22, MPO, PAX5, ZBTB16, STOM, RAPGEF5, FBLN5,
STMN4, IRF6, CEACAM1, CLDN8, TBC1D9, YKT6, FAM171A1, SLC27A2, AEBP1, SORBS2, NUAK1, FBP1, MAPK1IP1L, LAP3, TMEM131L, EFEMP1, CEMIP, CKS2, TRIM2, LUM, TMEM131, ADAT1, NAAA, CDK2AP1, BPI,
FABP4, SELENBP1, PLSCR3, TBC1D9B, DMBT1, TARP, CLIC4, CCNB2, TPD52L1, CPE, ETS2, KIF20A, ITGA6, DPEP1, P3H2, NME4, THBS1, PRSS21, PRC1, SLC25A5, KCNS3, SNTB2, KRT20, RAB29, TESC,
ACTA2, PRPF4, NT5E, UGT2B17, TMPRSS2, ABCC5, NOX1, FOLR1, RNASE2, DPP4, NKX2-1, SLC26A2, NETO2, ECM1, ANXA3, BASP1, MALL, PRTN3, TFF3, DSG2, WEE1, PALLD, ID1, PXMP2, DLC1,
PIP, PRPH, SET, FGF13, TCIM, VIPR1, SLC1A1, PDE9A, NCAPG2, MAP7, ACE2, APOD, TBXA2R, ADCY1, S100A12, DKK3, DACH1, CRYBG1, OSR2, CAMP, CRISP3, NR2F2

Down-regulated or lower (244):
AAMDC, ACADVL, ACP6, ACSL4, ADAMTS5, ADCY2, ADGRG2, ADGRL2, ADO, AGAP1, AHCYL1, AHNAK2, AKR1B10, ALB, ALDH2, ANO1, ANXA10, AP1S2, APOBEC3G, ARHGEF6, ASPH, ATF3, ATP6V1D, B4GALT5, BEX1,
BHMT2, BIRC3, BPGM, BST2, CAPN6, CAPZB, CCDC69, CCL20, CCL4, CD300A, CD36, CD53, CD84, CDCA4, CDO1, CES1, CFI, CHAC1, CHEK1, CHI3L1, CHRDL1, CLDN10, CLEC7A, CLGN, CP,
CPD, CPVL, CRP, CSF1R, CSF2RB, CSRP2, CST6, CTNNBL1, CX3CR1, DDIT3, DDR2, DEFB1, DEPP1, DHRS2, DHRS9, DLK1, DMPK, DPYD, ECHDC2, ENC1, ENO2, EPHA3, EPHX1, EVI5, FABP7,
FAM107A, FAM110B, FASTKD5, FGG, FGL1, FLG, FMO3, FOXG1, G0S2, G6PD, GAS2, GATM, GBP2, GC, GEM, GLDC, GPC4, GPRC5B, GPX1, GPX3, GSTM3, HAL, HAS2, HCLS1, HDAC9,
HGF, HLA-C, HLF, HMGCS1, HOMER1, HP, HPGD, HSPA6, HYOU1, ID4, IER3, IFNAR2, IFRD1, IGFBP1, IL1RN, IMPA2, INHBB, IQGAP2, ITM2A, JUND, KCTD5, KLHL41, KLK10, KLK8, KRT1,
KRT2, KRT23, KRT24, KRT7, LACTB2, LAMC1, LAPTM4B, LBP, LCN2, LGMN, LIF, LIPF, LIPG, LMO4, LRP12, LSP1, MBP, MCTP1, ME1, MMP7, MPPED2, MT1X, MUC5AC, MUC6, MXI1,
NCKAP1L, NES, NFKB2, NMU, NPTX2, NR2F6, NSG1, NUCB1, OGT, OSTM1, PAEP, PDE4DIP, PDZK1IP1, PEG3, PFN2, PGC, PGM1, PI3, PITX1, PKNOX2, PLAAT3, PLAGL1, PLAT, PLD3, PLOD2,
PLVAP, POPDC3, POR, PRDX1, PRDX2, PROM1, PRR5, PTN, RBP1, RBP4, RCBTB2, RECQL, REG1A, RGS1, RGS4, RHOBTB1, RIOK3, RNF167, RNMT, RP2, RPA3, RRAGD, RRBP1, RTN3, RXRA,
SAMSN1, SCG5, SEMA4C, SERPINB2, SERPINB3, SERPINB4, SETBP1, SIX1, SIX2, SLC35G2, SLPI, SNX7, SORD, SPAG16, SPINK1, SPRY1, SQSTM1, SS18L1, SST, SYT11, TEX30, TKTL1, TLR4, TM4SF4, TNFAIP2,
TNFRSF10B, TNIP1, TNS1, TPST2, TRIB2, TRPS1, TTC9, TXNIP, TYRP1, UBR4, UCHL1, UPP1, VNN1, VPS72, VWA1, ZC2HC1A, ZFAND5, ZNF232, ZNF395
